Organism: Homo sapiens
Source: Enrichr library LINCS L1000 Chem Pert
Set type: genes differentially expressed after treatment with a drug or compound
Resource: https://clue.io/

Up-regulated or higher (39):
ACTL7A, ADCY3, ADH5, ANKRD12, ARAP2, ASCL1, ATF4, BHLHE40, C2CD5, CASKIN2, CCNC, CCZ1, CD47, CD81, CHD3, CLN3, COX7A2, DHX38, DPT, DST, EP300, G3BP2, GPATCH8, GPER1, IGFALS,
NMT1, NR3C1, NUP93, OLFML2B, PMAIP1, PROS1, PSMB10, PTK2B, SIRT3, SNCA, SNX6, SYNRG, TCP11L1, ZC3H7B

Down-regulated or lower (38):
ADCK2, ALX3, ARID5B, ATXN10, BCR, BZW1, CDK10, CEP57, CERS4, CFLAR, CHEK1, CTRB2, CYLD, DSG2, ECEL1, FAM149B1, HS3ST1, HSP90AB1, JPT2, KLK13, KRT31, KXD1, LDAH, LMX1B, MELK,
MTCL1, MTMR7, OTUB1, PPWD1, PREPL, PTPRC, RC3H2, RFC2, SESN1, SLC19A4P, SYK, TCF21, XBP1

Gene list: CPC012 A549 6H-BRD-K68588778-10.0
